BRD-K52911425_GDC-0941_HA1E_24_h_1.11_um
Homo sapiens, Harmonizome dataset LINCS L1000 CMAP Signatures of Differentially Expressed Genes for Small Molecules

Set type: small molecule perturbation
Association: gene-small molecule associations by differential expression of gene following small molecule perturbation
Measurement: gene expression by L1000 assay

Increased expression (72):
1060P11.3, ATP9A, BEX1, BEX3, C14orf132, CAMK2N1, CD55, CDH11, CDKN1A, CEACAM6, CHI3L1, CHST1, CLDN3, CLEC2B, CREBL2, CTDSP2, CTSK, CXADR, DDX3Y, DUSP6, ECM1, EDN1, EIF1AY, ENO2, ETV1,
EZR, FBXO11, FCGBP, FCGRT, FOXG1, FXYD3, HMGB3, HSD17B11, IFITM1, IFITM3, IRS2, ITGB5, ITGBL1, JADE2, KDM5D, LAMA3, MAGI2, MAOA, MLPH, MMP11, MMP2, MPDZ, MUC4, MYO5C, N4BP2L1,
NR4A2, NSG1, NUP85, PCMTD2, PTGS2, PXDN, SAT1, SATB1, SCNN1A, SEMA5A, SLC25A6, SLC35E2B, SOX4, SPON1, SPRY2, TCEA2, TMC5, TMEFF1, TMSB15A, TPP1, VAT1, WDTC1

Decreased expression (70):
PAX8 CALU PSPH BAG2 NOTCH2 CD36 PCOLCE2 NT5DC2 AQP3 FGF13 PLAGL1 ELF5 SLC7A5 INSIG1 GGT1 CLIC3 PNO1 ADGRG1 TPD52L1 SERPINB2 TNC PGM1 SOX9 RIOX2 CA12
LAPTM4B P4HA2 FCER1A HOMER2 SFRP1 ITM2A PDGFC CTSC TUBB2A DDIT4 ASNS RRS1 CCL2 IGFBP3 XIST HOMER1 CKAP4 CYP1B1 TFRC APOA2 PITX1 EGF CXCL12 COL9A3 GPC3
VTCN1 PSAT1 FAM162A GLIPR1 PEX3 BNIP3 LDHB SNAI2 CA2 GRB14 AK4 SRPRB IRF4 ODC1 GOLT1B PEG10 PLOD2 KCNJ16 FKBP14 PLOD1
